Organism: Homo sapiens
Source: Harmonizome dataset LINCS L1000 CMAP Signatures of Differentially Expressed Genes for Small Molecules
Set type: small molecule perturbation
Association: gene-small molecule associations by differential expression of gene following small molecule perturbation
Measurement: gene expression by L1000 assay

Increased expression (15):
LGALS1 SORBS2 SLC2A3 MAPK1IP1L CEACAM1 1060P11.3 PLCB1 IGFBP5 SFRP1 GLRX TMEM158 CHI3L1 STIMATE PROM1 CD55

Decreased expression (23):
HPRT1, RPS21, RPL27A, CDKN2A, CCND1, NUP62, STAB1, CYTL1, SLC75A1, SPINK1, TSPAN3, RPL37A, KCTD12, RPS11, SET, LYPD1, LAPTM4B, DEFB1, MTHFD2, WT1, SLC35F2, PSMG1, MARCKS

Gene set: BRD-K02581333_Protein Tyrosine Phosphatase Inhibitor IV_VCAP_6.0_h_10.0_um
